Gene list: CPC006 NCIH1836 6H-piplartine-10.0
Species: Homo sapiens
Database: Enrichr library LINCS L1000 Chem Pert
Set type: genes differentially expressed after treatment with a drug or compound
Resource: https://clue.io/

Up-regulated or higher (148):
- ABR (ABR activator of RhoGEF and GTPase)
- ACTL8 (actin like 8)
- ADAM17 (ADAM metallopeptidase domain 17)
- ADAMTS2 (ADAM metallopeptidase with thrombospondin type 1 motif 2)
- ADAMTS8 (ADAM metallopeptidase with thrombospondin type 1 motif 8)
- ADH5 (alcohol dehydrogenase 5 (class III), chi polypeptide)
- AGER (advanced glycosylation end-product specific receptor)
- AGRN (agrin)
- AHCYL2 (adenosylhomocysteinase like 2)
- ARIH1 (ariadne RBR E3 ubiquitin protein ligase 1)
- ASRGL1 (asparaginase and isoaspartyl peptidase 1)
- AURKA (aurora kinase A)
- AVEN (apoptosis and caspase activation inhibitor)
- BTF3P11 (basic transcription factor 3 pseudogene 11)
- C5 (complement C5)
- CALD1 (caldesmon 1)
- CCDC59 (coiled-coil domain containing 59)
- CDC45 (cell division cycle 45)
- CEP104 (centrosomal protein 104)
- CEP85 (centrosomal protein 85)
- CMPK1 (cytidine/uridine monophosphate kinase 1)
- CNIH1 (cornichon family member 1)
- CNOT8 (CCR4-NOT transcription complex subunit 8)
- COPZ2 (coat protein complex I subunit zeta 2)
- CORO1A (coronin 1A)
- CPNE3 (copine 3)
- CSNK1G1 (casein kinase 1 gamma 1)
- CTRB2 (chymotrypsinogen B2)
- CYB561 (cytochrome b561)
- CYP2D6 (cytochrome P450 family 2 subfamily D member 6 (gene/pseudogene))
- DDB2 (damage specific DNA binding protein 2)
- DGCR5 (DiGeorge syndrome critical region gene 5)
- DICER1 (dicer 1, ribonuclease III)
- DKK3 (dickkopf Wnt signaling pathway inhibitor 3)
- DMWD (DM1 locus, WD repeat containing)
- DNAAF2 (dynein axonemal assembly factor 2)
- DR1 (down-regulator of transcription 1)
- DTNA (dystrobrevin alpha)
- EED (embryonic ectoderm development)
- EI24 (EI24 autophagy associated transmembrane protein)
- EIF2B3 (eukaryotic translation initiation factor 2B subunit gamma)
- ELAC2 (elaC ribonuclease Z 2)
- ENTREP3 (endosomal transmembrane epsin interactor 3)
- EPB41L2 (erythrocyte membrane protein band 4.1 like 2)
- EPOR (erythropoietin receptor)
- ERBIN (erbb2 interacting protein)
- ERG (ETS transcription factor ERG)
- ETF1 (eukaryotic translation termination factor 1)
- FAM53B (family with sequence similarity 53 member B)
- FHL2 (four and a half LIM domains 2)
- FHOD3 (formin homology 2 domain containing 3)
- GABRG2 (gamma-aminobutyric acid type A receptor subunit gamma2)
- GPR107 (G protein-coupled receptor 107)
- GRIK1 (glutamate ionotropic receptor kainate type subunit 1)
- GRK6 (G protein-coupled receptor kinase 6)
- GYG2 (glycogenin 2)
- HAX1 (HCLS1 associated protein X-1)
- HBB (hemoglobin subunit beta)
- HEMK1 (HemK methyltransferase 1, mitochondrial release factors N(5)-glutamine)
- HNRNPA3 (heterogeneous nuclear ribonucleoprotein A3)
- HSP90B1 (heat shock protein 90 beta family member 1)
- HSPH1 (heat shock protein family H (Hsp110) member 1)
- IBTK (inhibitor of Bruton tyrosine kinase)
- IDH3G (isocitrate dehydrogenase (NAD(+)) 3 non-catalytic subunit gamma)
- IER3IP1 (immediate early response 3 interacting protein 1)
- IFT81 (intraflagellar transport 81)
- IGFBP1 (insulin like growth factor binding protein 1)
- IGFBP6 (insulin like growth factor binding protein 6)
- IL22RA1 (interleukin 22 receptor subunit alpha 1)
- INVS (inversin)
- ISYNA1 (inositol-3-phosphate synthase 1)
- ITGB2 (integrin subunit beta 2)
- ITGB4 (integrin subunit beta 4)
- JAK3 (Janus kinase 3)
- JUN (Jun proto-oncogene, AP-1 transcription factor subunit)
- KAZN (kazrin, periplakin interacting protein)
- KCNK1 (potassium two pore domain channel subfamily K member 1)
- KLHL21 (kelch like family member 21)
- KLK10 (kallikrein related peptidase 10)
- LHFPL6 (LHFPL tetraspan subfamily member 6)
- LILRB3 (leukocyte immunoglobulin like receptor B3)
- LONP2 (lon peptidase 2, peroxisomal)
- MAP2K2 (mitogen-activated protein kinase kinase 2)
- MEIS3P1 (Meis homeobox 3 pseudogene 1)
- MELK (maternal embryonic leucine zipper kinase)
- MIF (macrophage migration inhibitory factor)
- NBR1 (NBR1 autophagy cargo receptor)
- NCR3 (natural cytotoxicity triggering receptor 3)
- NFIB (nuclear factor I B)
- NPAS2 (neuronal PAS domain protein 2)
- NPHS1 (NPHS1 adhesion molecule, nephrin)
- NPHS2 (NPHS2 stomatin family member, podocin)
- NQO2 (N-ribosyldihydronicotinamide:quinone dehydrogenase 2)
- NR0B1 (nuclear receptor subfamily 0 group B member 1)
- NR0B2 (nuclear receptor subfamily 0 group B member 2)
- NREP (neuronal regeneration related protein)
- NUDT21 (nudix hydrolase 21)
- NUP93 (nucleoporin 93)
- OR1D2 (olfactory receptor family 1 subfamily D member 2)
- P4HA2 (prolyl 4-hydroxylase subunit alpha 2)
- PARD3 (par-3 family cell polarity regulator)
- PHGDH (phosphoglycerate dehydrogenase)
- PLSCR2 (phospholipid scramblase 2)
- PPAN (peter pan homolog)
- PPFIBP2 (PPFIB scaffold protein 2)
- PPIA (peptidylprolyl isomerase A)
- PPP1R14B (protein phosphatase 1 regulatory inhibitor subunit 14B)
- PRC1 (protein regulator of cytokinesis 1)
- PRPSAP2 (phosphoribosyl pyrophosphate synthetase associated protein 2)
- PTK2B (protein tyrosine kinase 2 beta)
- PTPN21 (protein tyrosine phosphatase non-receptor type 21)
- PTPRO (protein tyrosine phosphatase receptor type O)
- RASA1 (RAS p21 protein activator 1)
- REG1CP (regenerating family member 1 gamma, pseudogene)
- RENBP (renin binding protein)
- RETREG2 (reticulophagy regulator family member 2)
- RFPL2 (ret finger protein like 2)
- RNF34 (ring finger protein 34)
- SLC29A1 (solute carrier family 29 member 1 (Augustine blood group))
- SLC35A1 (solute carrier family 35 member A1)
- SRSF11 (serine and arginine rich splicing factor 11)
- TADA3 (transcriptional adaptor 3)
- TCF12 (transcription factor 12)
- TGFB2 (transforming growth factor beta 2)
- TIMCC (TIM double twin CX3C motif chaperone)
- TIMP2 (TIMP metallopeptidase inhibitor 2)
- TMEM97 (transmembrane protein 97)
- VEGFA (vascular endothelial growth factor A)
- WASHC4 (WASH complex subunit 4)
- ZNF10 (zinc finger protein 10)
- ZNF512B (zinc finger protein 512B)
- ZNF586 (zinc finger protein 586)
- ZNF783 (zinc finger protein 783)
- ZNF787 (zinc finger protein 787)
- ZNF79 (zinc finger protein 79)
- ZNF93 (zinc finger protein 93)
- ZNHIT1 (zinc finger HIT-type containing 1)
- ZNHIT2 (zinc finger HIT-type containing 2)
- ZNHIT3 (zinc finger HIT-type containing 3)
- ZNHIT6 (zinc finger HIT-type containing 6)
- ZNRF4 (zinc and ring finger 4)
- ZP2 (zona pellucida glycoprotein 2)
- ZPBP (zona pellucida binding protein)
- ZRSR2 (zinc finger CCCH-type, RNA binding motif and serine/arginine rich 2)
- ZSCAN12 (zinc finger and SCAN domain containing 12)
- ZSCAN16 (zinc finger and SCAN domain containing 16)
- ZYX (zyxin)
- ZZEF1 (zinc finger ZZ-type and EF-hand domain containing 1)

Down-regulated or lower (75):
ACSF2 AJAP1 ANKRD12 AP3S2 APOBEC3G APOC4 ATRX BABAM2 BRD4 CAPRIN1 CASKIN2 CCDC30 CCDC33 CCDC40 CCL5 CD81 CDH17 CEP97 CGREF1 CLN3 CLPP CLSTN1 COPB2 CRBN CREB1
CRISP3 CTSD CUL9 CYP2D6 DCP1A DENR DHX9 DMAC2L DNAH17 DNAH6 DPP3 EP300 ERGIC3 EXOSC5 FBXO38 FBXW10B FOXG1 FOXI1 GABRR2 GAPDH GDPD5 GRB10 GUSBP11 HBS1L HMBS
HNF4A HOXB8 HSD17B11 IGF1R JMJD6 KCNQ3 KIF14 KIRREL1 MAPKBP1 MMP1 MVB12B NALF2 NNT NPRL3 NUDT7 PLEKHH3 PSMB10 RAB21 RPL39L SLC75A1 SPAG7 STX4 TCEA2 TPD52L2 TRPV6
